HOXC9
Homo sapiens, CM4AI KOLF21J CRISPRi Gene Perturbation Atlas, Harmonizome

Up-regulated genes (186):
RNASEH2C, ARHGAP15, RAB42, DRD2, PITX2, MUC20, ZNF490, PTK6, LMO3, PDLIM1, PCDH19, SSTR1, BTNL2, MROH2A, S100A2, TMEM215, CTAGE4, MPP4, CES3, TMEM233, PIEZO1, TAS2R50, VCX3B, ALOX15B, SLC26A1,
SLC7A9, OTOR, XCL2, ASCL5, LDHAL6A, ZBTB42, KRTAP5-11, DLX3, MB, GPC1, OPRK1, SLC5A4, MESP1, SBSN, SLC40A1, BRAF, STRC, UBE2D1, MAP3K19, CD52, PAGE4, ZC2HC1B, BTG4, KRABD1, HSD3B1,
FMR1NB, SLCO1C1, SNAI2, TMEM255B, TM4SF19, ZNF503, PDK4, LVRN, SPATA4, LIPK, PAGE2B, ADGRG3, PCDHGA2, SDR9C7, TAS1R3, OR9H1, HAVCR1, TSPAN32, APCDD1, KCNE2, C17orf114, PCDHGB6, ZFYVE28, RHEX, SPDYE6,
EMCN, EBPL, BEX4, SLC26A4, LILRB3, RP1, MRPS12, ADRA1B, SYNJ2BP, WDR64, GUCY1A1, SLC16A6, IGFL3, CALCA, NKX6-3, ADGRG7, WDR3, SPINT3, SPP2, ADAM8, TMEM95, TSPO, TRIP4, DOK7, SRD5A2,
KIF1A, ENTPD8, COMTD1, IL5, HNF4A, NIT2, MUCL1, KDELR1, CCNI2, TMEM179, BHLHA15, LRRC24, CTRB1, VAV1, TMEM176A, GPR149, GRAP2, ZNF850, OR5P3, THEMIS, OR5A2, CABCOCO1, AGXT2, ASGR2, ATAD3C,
CXCR2, PPY, BTBD17, USP33, GPER1, EXOC5, ST6GALNAC1, UCP1, CHRND, MEPE, CIMAP1B, GK3, SULT1A2, GPR25, LYPD5, QRFP, OR9Q1, TBC1D10C, GRAPL, TPH1, NAGLU, CST11, DRP2, CLDN9, ENPP6,
KHDC3L, SLC51B, RNASE6, CMAS, CAPN5, TBX15, OCSTAMP, ANKRD34A, ACOT13, CFB, CCN5, OR51M1, CXorf58, RAB44, BAIAP3, ZNF275, XRCC1, MCHR2, NXNL1, KLRF1, NUP85, LAMP3, KLK14, CHRNA10, PYM1,
ARHGEF33, EBF3, SNX3, TLX3, FAM216B, ZKSCAN1, CA9, KIAA0753, WEE2, BRICD5, CHRNB2
